Organism: Homo sapiens
Source: CM4AI KOLF21J CRISPRi Gene Perturbation Atlas, Harmonizome

Up-regulated genes (188):
TBX4 OR8A1 OR6J1 MS4A6E EDDM3A MT3 MINDY4B GATA1 PLK1 TFEC RPL3L NLRP5 ZNF157 CHRNA10 LCT FCHO1 DOK2 BTNL8 SDR16C5 CRYZL2P-SEC16B EMX2 GPR85 ICAM2 KCNS1 C9orf43
APOL1 PCDHGA3 GALNTL5 RPL24 A1CF DIRAS2 GOLGA8B C7 SMIM31 SPINT3 TRMT10B EIF3CL LRRC10B CD163L1 FCGR2B NKAPL DPP4 SPATA31C1 NDRG1 IRAG2 AADACL4 GOLGA7B ENDOU CCDC27 CTRB1
IL6 FAM76A C1QL2 FERMT3 ZNF503 GPR12 TEX12 CCDC13 ZACN NT5C1B SEPTIN12 CLRN2 HLX FGD2 LILRB4 SEMA4B SMLR1 CHST9 TRPM8 MYF6 IL19 TMEM132C TMEM119 PLGLB2 SELPLG
GREP1 POSTN AIPL1 HOXD3 CSPP1 FOXC2 CD53 RBBP8NL CCDC87 ALDH3A1 KLK12 OTP VSTM1 RSPO3 TBC1D19 GNPAT APOH UROC1 SLC28A2 MAP3K19 GSTM5 TRPM5 NAMPT BMP5 CUL1
ATP2B3 TBXT TBC1D31 ADGRG7 PTPN22 PRRT1B MUC5B C8orf90 CLEC7A FITM1 ADGB C11orf91 STARD3NL APOBEC3H GOT1L1 LY6L NR4A3 C1QTNF8 TNFRSF13B SPEGNB PRR15L CPN2 HHATL FAM221B OR1C1
CPLX4 IL1RN CCN3 NDST4 NTRK1 SOCS2 NWD1 KLHL41 DAND5 FCER1G GOLGA8M GNG8 PSMB3 NAT14 MTNR1B GAS2L2 PTPN20 RIOK1 SLC7A4 PPP1R27 ARHGAP36 PRR23A PTPN9 TRIML2 RGS11
TLR1 UNC13C CSNK2A3 TAS2R46 ASGR2 SNAI2 MB RNASE2 PLCD1 PDGFRB ASB10 MEI4 POU3F2 CRCP PMCH OSBPL5 UPK3BL2 HADHA ABCA4 SDR9C7 PADI4 SPRY4 NFILZ GDAP2 ST18
FABP2 STEAP2 UBAP1L PAX3 SHOX2 GAD2 SCN3A GUCY1A2 RALGDS ADAM18 SLC35G5 SCIN OR2L2

Silenced gene: GRK2
